Organism: Homo sapiens
Source: Harmonizome dataset LINCS L1000 CMAP Signatures of Differentially Expressed Genes for Small Molecules
Set type: small molecule perturbation
Association: gene-small molecule associations by differential expression of gene following small molecule perturbation
Measurement: gene expression by L1000 assay

Increased expression (66):
GPX2, MTSS1, COL3A1, HLA-DQA1, FGFR4, SGK1, ASS1, ACTG2, LOXL1, CDKN1A, PDGFC, DDB2, RPS27L, COL5A1, FAS, S100A8, COL6A3, SOX9, H2BC12L, SOD2, PHLDA3, TRIM22, INHBA, KIF20A, SESN1,
FDXR, DDAH1, GADD45A, SPOCK1, WIF1, AK1, GDF15, CDKN2A, DLC1, COBL, 1060P11.3, POLE2, PTGDS, LOX, KLF4, S100A9, ACTA2, SNAI2, ZMAT3, KAZN, ADRB2, APOE, H2AC6, TAGLN, IER5,
COL1A1, C6orf62, H2BC12, COL15A1, TFF3, BAX, CEMIP, KRT17, IL6, TOB1, ID2, CIAO3, NOTCH1, S100A2, WFDC1, LYZ

Decreased expression (28):
BEX4, CAST, CCNE2, CD9, CREB1, CTTN, HSD17B11, IGKV1-5, IGKV4-1, IGLV2-23, IL13RA2, LAPTM4B, LPCAT1, MGP, MS4A1, NPY1R, PFKFB3, RAB38, REG1A, SHOX2, SLC43A3, TCEAL9, TCF7L2, TPBG, TRIB2,
USP6NL, ZFP36L1, ZIC1

Set: BRD-U64521890_XMD16-144_A375_24_h_0.04_um
